Organism: Homo sapiens
Source: Enrichr library HDSigDB Human 2021
Set type: gene signatures collected for Huntington's disease research
Resource: https://www.hdinhd.org/

Genes (92):
- INVS (inversin)
- RBMY1F (RNA binding motif protein Y-linked family 1 member F)
- NLRP4 (NLR family pyrin domain containing 4)
- EQTN (equatorin)
- MRPL20 (mitochondrial ribosomal protein L20)
- GSTP1 (glutathione S-transferase pi 1)
- ABI3BP (ABI family member 3 binding protein)
- DUSP12 (dual specificity phosphatase 12)
- OR52A5 (olfactory receptor family 52 subfamily A member 5)
- GLP1R (glucagon like peptide 1 receptor)
- RBMY1E (RNA binding motif protein Y-linked family 1 member E)
- FNDC1 (fibronectin type III domain containing 1)
- SLC6A16 (solute carrier family 6 member 16)
- NAT8 (N-acetyltransferase 8 (putative))
- ALAD (aminolevulinate dehydratase)
- LPL (lipoprotein lipase)
- ADGRF5 (adhesion G protein-coupled receptor F5)
- DYNLT2 (dynein light chain Tctex-type 2)
- NAT8B (N-acetyltransferase 8B (putative, gene/pseudogene))
- KLK6 (kallikrein related peptidase 6)
- CDV3 (CDV3 homolog)
- ADORA2B (adenosine A2b receptor)
- BANK1 (B cell scaffold protein with ankyrin repeats 1)
- COL6A4P1 (collagen type VI alpha 4 pseudogene 1)
- RBMY1A1 (RNA binding motif protein Y-linked family 1 member A1)
- AIM2 (absent in melanoma 2)
- HPGD (15-hydroxyprostaglandin dehydrogenase)
- CRYAB (crystallin alpha B)
- CD72 (CD72 molecule)
- CA12 (carbonic anhydrase 12)
- ERMARD (ER membrane associated RNA degradation)
- SNRPE (small nuclear ribonucleoprotein polypeptide E)
- EAPP (E2F associated phosphoprotein)
- SLC15A2 (solute carrier family 15 member 2)
- OCEL1 (occludin/ELL domain containing 1)
- RBMY1D (RNA binding motif protein Y-linked family 1 member D)
- TRAT1 (T cell receptor associated transmembrane adaptor 1)
- SLC37A4 (solute carrier family 37 member 4)
- ADCY1 (adenylate cyclase 1)
- GABRA2 (gamma-aminobutyric acid type A receptor subunit alpha2)
- HSD17B7 (hydroxysteroid 17-beta dehydrogenase 7)
- RBMY1B (RNA binding motif protein Y-linked family 1 member B)
- CPQ (carboxypeptidase Q)
- MXRA8 (matrix remodeling associated 8)
- NSUN7 (NOP2/Sun RNA methyltransferase family member 7)
- POFUT3 (protein O-fucosyltransferase 3)
- LYPD1 (LY6/PLAUR domain containing 1)
- DDIT4L (DNA damage inducible transcript 4 like)
- DNAH6 (dynein axonemal heavy chain 6)
- EPM2A (EPM2A glucan phosphatase, laforin)
- CHMP4C (charged multivesicular body protein 4C)
- OBSCN (obscurin, cytoskeletal calmodulin and titin-interacting RhoGEF)
- ABHD14B (abhydrolase domain containing 14B)
- DPY19L1 (dpy-19 like C-mannosyltransferase 1)
- FXYD2 (FXYD domain containing ion transport regulator 2)
- PRSS41 (serine protease 41)
- LTN1 (listerin E3 ubiquitin protein ligase 1)
- GAS5 (growth arrest specific 5)
- MPZL2 (myelin protein zero like 2)
- PSMD6 (proteasome 26S subunit, non-ATPase 6)
- RNASE1 (ribonuclease A family member 1, pancreatic)
- MID1 (midline 1)
- HMBS (hydroxymethylbilane synthase)
- SHISA6 (shisa family member 6)
- RBMY1J (RNA binding motif protein Y-linked family 1 member J)
- BAALC (BAALC binder of MAP3K1 and KLF4)
- ABHD10 (abhydrolase domain containing 10, depalmitoylase)
- UPK1B (uroplakin 1B)
- SIGMAR1 (sigma receptor chaperone 1)
- ALDH1A1 (aldehyde dehydrogenase 1 family member A1)
- CCL27 (C-C motif chemokine ligand 27)
- AOAH (acyloxyacyl hydrolase)
- SFRP1 (secreted frizzled related protein 1)
- LTA4H (leukotriene A4 hydrolase)
- CCL19 (C-C motif chemokine ligand 19)
- CFAP54 (cilia and flagella associated protein 54)
- SSTR5 (somatostatin receptor 5)
- PCDHB5 (protocadherin beta 5)
- JPT2 (Jupiter microtubule associated homolog 2)
- RPL26L1 (ribosomal protein L26 like 1)
- MASP2 (MBL associated serine protease 2)
- PLEK (pleckstrin)
- COL6A4P2 (collagen type VI alpha 4 pseudogene 2)
- DCTN3 (dynactin subunit 3)
- GLO1 (glyoxalase I)
- ABHD14A (abhydrolase domain containing 14A)
- FGGY (FGGY carbohydrate kinase domain containing)
- RPL26 (ribosomal protein L26)
- CDHR1 (cadherin related family member 1)
- SYCP3 (synaptonemal complex protein 3)
- KCNJ10 (potassium inwardly rectifying channel subfamily J member 10)
- RBMY1C (RNA binding motif protein Y-linked family 1 member C)

Gene list: Expression In Striatum Of 90 D HdhQ111 HD Mice With mGluR5 WT Background GSE50379
Study: GSE50379
